# Neomycin-877 mg/kg in Corn Oil-Rat-Liver-0.25d

Organism: Rattus norvegicus
Source: Enrichr library DrugMatrix
Set type: genes differentially expressed in rat or human cells and tissues after a compound
Resource: https://ntp.niehs.nih.gov/drugmatrix/

Up-regulated or higher (304):
Abhd14b, Acaa2, Acad8, Acadm, Acly, Acsm2, Actl6a, Acy1, Acyp1, Adam1a, Ahcy, Aif1, Akr1d1, Akr7a3, Alcam, Ankrd46, Anpep, Apoa1, Apoa2, Apoa5, Apoe, Arg1, Asgr2, Aspg, Atp1b1,
Atp5mc3, Atp5pb, Atp6ap2, Atp6v1h, Baat, Babam2, Bcas2, Bet1, Bola1, Bri3, Btf3, C1qa, C1qbp, C1qc, C4bpb, C9, Ca3, Ca5a, Cavin3, Ccl6, Ccs, Cd302, Cd63, Cd74, Cdc42,
Cdh17, Cdo1, Churc1, Cldn3, Clic2, Clk4, Cmpk1, Comt, Cops9, Copz1, Copz2, Cox5a, Cp, Cpb2, Cpq, Creg1, Csde1, Cstb, Ctsf, Ctss, Cxcl1, Cxcl9, Cyb5a, Cyp2c22, Cyp3a23-3a1,
Cyp51, Dcxr, Degs1, Dmac1, Uox, Dram2, Dsp, Ebp, Egfr, Eif2s1, Enpp2, Ephx1, F5, Fabp1, Fam98a, Farsb, Fbxw11, Fcna, Fh, Fmo5, Gamt, Gda, Gjb1, Glyatl2, Golga7,
Gpat4, Grpel1, Gsta2, Gstm1, Gstt3, Gys2, H1f0, Hao2, Hcfc1r1, Hexa, Hp, Hprt1, Hsd17b2, Hsd17b6, HSD3B, Hspb8, Hspe1, Htra1, Iah1, Idi1, Inmt, Ipo7, Itih3, Itpa, Ivns1abp,
Jade1, Jagn1, Jtb, Kansl2, Kdelr1, Klf9, Pnp, Lamtor1, LOC100910973, LOC690768, Lyve1, Macroh2a1, Mbl1, Mgst1, Micos10, Mpst, Mrfap1, Mrpl16, Mrpl28, Mrps12, Mrps24, Mrps25, Msmo1, Msrb1, Mtarc1,
Mtarc2, Mtss1, Naxe, Ndufa5, Ndufaf8, Ndufb7, Ndufb8, Nedd4, Nedd8, Nipsnap1, Nit2, Nme3, Npc2, Npm1, Nr0b2, Nr1i2, Nupr1, Orm1, Pacsin3, Pah, Papss2, Pbld1, Pdia5, Pfdn1, Pfkfb1,
Pgam1, Phb2, Phpt1, Pigr, Plac8, Plau, Pmvk, Polr2g, Pon1, Popdc2, Ppif, Ppp2r1b, Psma4, Psma6, Psmb10, Psmb7, Psmb9, Psmc5, Psmd4, Psmd9, Psme1, Psmg1, Ptgr1, Pxmp4, Pyroxd2,
Rab11a, Rack1, Ran, Rarres2, Rbp1, Rexo2, RGD1309362, RGD1561181, RGD1564906, RGD1565157, Rheb, Rida, Rmnd5a, Rnd2, Rnf5, Rnf7, Rnls, Rpl10, Rpl12, Rpl18, Rpl6, Rps10, Rps15, Rps19, Rps3a,
Rps6, Rraga, RT1-Da, Sc5d, Sccpdh, Scp2, Sdf2l1, Sdhb, Sds, Sec11a, Selenbp1, Selenow, Serpina10, Serpina3c, Serping1, Skap2, Slc10a1, Slc19a2, Slc22a7, Slc25a20, Slc25a33, Slc2a2, Smim14, Snrnp25, Snx3,
Sod1, Spcs3, Spp2, Sqor, Stac3, Stat2, Stmp1, Stt3b, Sub1, Sult1e1, Sult2a1, Tcp1, Thnsl2, Timm10, Timm13, Tmed7, Tmed9, Tmem14c, Tmem205, Tmem223, Tmem256, Tmem50a, Tmem97, Tmt1a, Tnfsf12,
Tns1, Tor1a, Tpp1, Tprg1l, Trappc6a, Trir, Tsku, Txn1, Txndc15, Tyrobp, Ube2b, Ube2l6, Ubl4a, Ufsp2, Ugdh, Uqcrh, Urah, Use1, Uso1, Usp18, Usp2, Utp3, Vdac2, Vps25, Vps29,
Vps36, Wbp2, Wdr12, Zfand6

Down-regulated or lower (296):
Aadac, Aadat, Abat, Abcb11, Abcc6, Acaa1b, Acadl, Acads, Acat1, Acox1, Acox2, Acp2, Acsl1, Acta2, Adh1c, Adh4, Adora3, Afg3l2, Agxt2, Akap4, Akr1a1, Akr1c14, Alb, Aldh3a2, Aldh6a1,
Anapc11, Anapc5, Anp32a, Aox1, Apoc1, Arf4, Arhgef19, Arl1, Asgr1, Asic3, Atp5f1a, Atp5f1c, Atp5po, Atrn, Avpr1a, Azgp1, Bckdhb, Bnip3l, C2, C3, Canx, Capn15, Cdc50a, Cdh1, Ceacam1,
Cebpa, Cfi, Cib2, Cideb, Clpx, Clu, Cops6, Cox7b, Crat, Crot, Cth, Ctsc, Cul3, Cxcl12, Cyp1a2, Cyp2a2, Cyp2c11, Cyp2c6, Cyp2e1, Cyp2f4, Cyp3a18, Cyp4f6, Cyp7a1, Cyp8b1, Decr1,
Depp1, Dgat2, Dhrs3, Dlc1, Dnpep, Dpyd, Dusp2, Dynlt3, Ece1, Echdc2, Echs1, Eci3, Eef1b2, Ei24, Eif5, Enpp3, Ephx2, Esd, Etf1, Ethe1, F10, Faap24, Fah, Fahd2a, Fasn,
Fbp1, Fbxo9, Fbxw5, Fetub, Fth1, Fzd5, G0s2, G6pc1, Gbe1, Gc, Gckr, Gdi2, Ghdc, Gk, Glod5, Glul, Gne, Gnmt, Grhpr, Gspt1, Gsr, Gsta3, Gucy1b2, Haao, Hacl1,
Hadh, Havcr1, Herpud1, Hhex, Hmga2, Hmgcs1, Hnrnpk, Hpn, Hsd17b10, Hsd3b7, Hspa8, Immt, Inhbe, Insig2, Itih4, Ivd, Katnbl1, Kcna2, Kctd6, Laptm4b, Lcat, Ldha, Ldhal1, Lgals8, Lhfpl3,
Lhpp, Lmf1, LOC120102456, LOC685548, Lrp1, Lsm14a, Map2k5, Mat1a, Mdh2, Mfsd2a, Mgat2, Mif, Mrpl30, Mrpl53, Mrps23, Mrps5, Mtch2, Mxd4, Myd88, Naxd, Ndufv2, Ninj1, Nit1, Nlgn2, Nme2,
Nnt, Nr1h3, Nr1h4, Nrep, Nt5e, Nudt4, Oaf, Osgin1, P4hb, Pabir1, Pacc1, Pcbp1, Pck1, Pdia3, Pdia4, Pemt, Perp, Pfdn5, Pgap6, Pgrmc1, Pkig, Plbd2, Plekhb1, Pnpla2, Pnrc1,
Ppcs, Ppp1r3c, Ppp4r3a, Prdx1, Prdx4, Prkd3, Prodh2, Prph, Puf60, Pxmp2, Rab6a, Rad23b, Rai14, Rbm39, Rbm8a, Rcl1, Rdh16, Retsat, RGD1565889, Rnf10, Rnf130, Rpl32, Rpl39, Rps11, Rpsa,
Rrp7a, S100a16, Scarb1, Sdc2, Sdcbp, Sdf4, Selenop, Sephs2, Serp1, Serpina3m, Serpina3n, Serpind1, Sert1, Shmt2, Sigmar1, Slc16a1, Slc25a25, Slc25a30, Slc27a2, Slc38a2, Slc38a3, Slpi, Smad5, Smap2, Smpd1,
Smpdl3a, Snw1, Snx5, Sorbs2, Sparc, Srd5a1, Srsf5, Ssr1, Ssr3, Sult1a1, Swi5, Sypl1, Tacr1, Tgm2, Timm23, Tln2, Tm9sf2, Tmbim6, Tmed2, Tmem176a, Tmem38b, Tpt1, Trap1, Tsc22d1, Tspan31,
Tst, Txnip, Ube2j2, Ubl3, Ubqln1, Ugp2, UGT1A6, Ugt2b15, Upb1, Uqcrc2, Vegfa, Vkorc1, Vmp1, Vps51, Vtn, Wbp1l, Wfdc2, Wsb2, Xirp1, Zfp36, Zfp36l1
